Set: Infigratinib_SW 900
Species: Homo sapiens
Database: Harmonizome dataset Tahoe Therapeutics Tahoe 100M Perturbation Atlas
Description: Infigratinib perturbation in SW 900 cell line (Tahoe Therapeutics)
Set type: drug perturbation
Association: gene-drug perturbation associations by differential expression of gene following drug perturbation
Measurement: gene expression by RNA-seq

Increased expression (100):
- ASPH (aspartate beta-hydroxylase)
- FN1 (fibronectin 1)
- NRG1 (neuregulin 1)
- HMGA2 (high mobility group AT-hook 2)
- EXT1 (exostosin glycosyltransferase 1)
- TMEM156 (transmembrane protein 156)
- ITGA1 (integrin subunit alpha 1)
- GLIS3 (GLIS family zinc finger 3)
- DCBLD2 (discoidin, CUB and LCCL domain containing 2)
- VCL (vinculin)
- ENO1 (enolase 1)
- NPM1 (nucleophosmin 1)
- IFI27 (interferon alpha inducible protein 27)
- PKM (pyruvate kinase M1/2)
- MYH9 (myosin heavy chain 9)
- HIPK2 (homeodomain interacting protein kinase 2)
- ITGA2 (integrin subunit alpha 2)
- SQSTM1 (sequestosome 1)
- PHLDA1 (pleckstrin homology like domain family A member 1)
- PTGS2 (prostaglandin-endoperoxide synthase 2)
- EFNA5 (ephrin A5)
- B2M (beta-2-microglobulin)
- NRP1 (neuropilin 1)
- SYT1 (synaptotagmin 1)
- CANX (calnexin)
- SFTPA2 (surfactant protein A2)
- FNDC3B (fibronectin type III domain containing 3B)
- AKAP12 (A-kinase anchoring protein 12)
- SMAD3 (SMAD family member 3)
- NTN4 (netrin 4)
- KLHL5 (kelch like family member 5)
- IFI6 (interferon alpha inducible protein 6)
- PLCB1 (phospholipase C beta 1)
- LIMCH1 (LIM and calponin homology domains 1)
- SVIL (supervillin)
- APLP2 (amyloid beta precursor like protein 2)
- SEPTIN9 (septin 9)
- NPAS2 (neuronal PAS domain protein 2)
- SMYD3 (SET and MYND domain containing 3)
- CDH11 (cadherin 11)
- RNF213 (ring finger protein 213)
- CAPN2 (calpain 2)
- TRIO (trio Rho guanine nucleotide exchange factor)
- AGAP1 (ArfGAP with GTPase domain, ankyrin repeat and PH domain 1)
- S100A6 (S100 calcium binding protein A6)
- HNRNPA2B1 (heterogeneous nuclear ribonucleoprotein A2/B1)
- EIF2AK2 (eukaryotic translation initiation factor 2 alpha kinase 2)
- TBC1D8 (TBC1 domain family member 8)
- LDHA (lactate dehydrogenase A)
- RAI14 (retinoic acid induced 14)
- STC2 (stanniocalcin 2)
- FOXP1 (forkhead box P1)
- KCNQ5 (potassium voltage-gated channel subfamily Q member 5)
- ETV1 (ETS variant transcription factor 1)
- ITGA3 (integrin subunit alpha 3)
- LRMDA (leucine rich melanocyte differentiation associated)
- MAML2 (mastermind like transcriptional coactivator 2)
- PALLD (palladin, cytoskeletal associated protein)
- ATXN1 (ataxin 1)
- LOXL2 (lysyl oxidase like 2)
- AHNAK (AHNAK nucleoprotein)
- IFI44L (interferon induced protein 44 like)
- IMMP2L (inner mitochondrial membrane peptidase subunit 2)
- LOC102724023 (glutamine amidotransferase class 1 domain containing 3B)
- PDLIM5 (PDZ and LIM domain 5)
- PITPNC1 (phosphatidylinositol transfer protein cytoplasmic 1)
- ZBTB20 (zinc finger and BTB domain containing 20)
- PDE4D (phosphodiesterase 4D)
- MBD5 (methyl-CpG binding domain protein 5)
- TAS2R14 (taste 2 receptor member 14)
- LOC112694756 (uncharaterized LOC112694756)
- NRIP1 (nuclear receptor interacting protein 1)
- TFPI (tissue factor pathway inhibitor)
- TMSB4X (thymosin beta 4 X-linked)
- ZC3HAV1 (zinc finger CCCH-type containing, antiviral 1)
- DST (dystonin)
- MCL1 (MCL1 apoptosis regulator, BCL2 family member)
- STAT1 (signal transducer and activator of transcription 1)
- HLA-B (major histocompatibility complex, class I, B)
- VEGFC (vascular endothelial growth factor C)
- PLEC (plectin)
- AEBP2 (AE binding protein 2)
- RAD51B (RAD51 paralog B)
- MLPH (melanophilin)
- MACF1 (microtubule actin crosslinking factor 1)
- FHL2 (four and a half LIM domains 2)
- TPM3 (tropomyosin 3)
- EGFR (epidermal growth factor receptor)
- RIGI (RNA sensor RIG-I)
- IFI16 (interferon gamma inducible protein 16)
- ETV6 (ETS variant transcription factor 6)
- TOP1 (DNA topoisomerase I)
- DHRS3 (dehydrogenase/reductase 3)
- MBNL1 (muscleblind like splicing regulator 1)
- SOX4 (SRY-box transcription factor 4)
- SHB (SH2 domain containing adaptor protein B)
- OSMR (oncostatin M receptor)
- TPI1 (triosephosphate isomerase 1)
- NHS (NHS actin remodeling regulator)
- PRELID2 (PRELI domain containing 2)

Decreased expression (100):
CXCL8, GAPDH, HSPA5, NDRG1, HILPDA, RBPJ, HSP90B1, FTL, WDR45B, HSP90AA1, RICTOR, NAMPT, RAB1A, LCORL, ERO1A, RNF145, PABPC1, SOD2, TPT1, RBM39, UBA6, NUP58, ARID4B, OGA, HELZ,
ZNF292, CD109, RLF, WAC, MARCHF6, TRA2A, RPS6, IFRD1, SUCO, QKI, RAB6A, ACBD3, SPAG9, SLC2A3, MT2A, HSPH1, PSMD14, GARS1, UGCG, MAP3K2, NEK7, TENT2, PPP2R2A, UBC, GOLGA4,
EIF2AK3, TFG, PLEKHB2, MT1X, HSPD1, USP3, DNAJC1, COG5, SDCBP, BTAF1, TXNIP, MAP4K5, NOP58, MXI1, RHEB, GOLT1B, DNAJC3, FAM13A, DYRK1A, AFTPH, RIOK3, SLC25A37, BHLHE40, DDIT4, CACUL1,
SRP54, TPD52, MIS18BP1, KDM5B, WDFY1, P4HA1, KDM3A, ESYT2, PNPLA8, HSPA1A, COPA, SLC5A3, RTN4, ERO1B, MAP1LC3B, WTAP, TAF1D, MRPS6, EPS8, ODR4, KCTD9, SEC24A, PPP2R5E, NPEPPS, PPP1CB
